Gene set: Auranofin_NCI-H460
Species: Homo sapiens
Database: Harmonizome dataset Tahoe Therapeutics Tahoe 100M Perturbation Atlas
Description: Auranofin perturbation in NCI-H460 cell line (Tahoe Therapeutics)
Set type: drug perturbation
Association: gene-drug perturbation associations by differential expression of gene following drug perturbation
Measurement: gene expression by RNA-seq

Increased expression (100):
- IGFBP3 (insulin like growth factor binding protein 3)
- ELL2 (elongation factor for RNA polymerase II 2)
- SLC2A3 (solute carrier family 2 member 3)
- GPRC5A (G protein-coupled receptor class C group 5 member A)
- NAMPT (nicotinamide phosphoribosyltransferase)
- PDGFA (platelet derived growth factor subunit A)
- STC1 (stanniocalcin 1)
- ESYT2 (extended synaptotagmin 2)
- EIF1 (eukaryotic translation initiation factor 1)
- ERO1A (endoplasmic reticulum oxidoreductase 1 alpha)
- CRIM1 (cysteine rich transmembrane BMP regulator 1)
- MCL1 (MCL1 apoptosis regulator, BCL2 family member)
- ERRFI1 (ERBB receptor feedback inhibitor 1)
- MT2A (metallothionein 2A)
- HSP90B1 (heat shock protein 90 beta family member 1)
- GOLGA4 (golgin A4)
- DDIT4 (DNA damage inducible transcript 4)
- B2M (beta-2-microglobulin)
- OGA (O-GlcNAcase)
- HERC4 (HECT and RLD domain containing E3 ubiquitin protein ligase 4)
- PRRC2C (proline rich coiled-coil 2C)
- SPAG9 (sperm associated antigen 9)
- PTMA (prothymosin alpha)
- COPA (coat protein complex I subunit alpha)
- KMT2E (lysine methyltransferase 2E (inactive))
- NPM1 (nucleophosmin 1)
- TFPI2 (tissue factor pathway inhibitor 2)
- RBPJ (recombination signal binding protein for immunoglobulin kappa J region)
- GAPDH (glyceraldehyde-3-phosphate dehydrogenase)
- HLA-A (major histocompatibility complex, class I, A)
- ATP13A3 (ATPase 13A3)
- PCBP2 (poly(rC) binding protein 2)
- ITPRID2 (ITPR interacting domain containing 2)
- PDIA6 (protein disulfide isomerase family A member 6)
- NUP58 (nucleoporin 58)
- UBA6 (ubiquitin like modifier activating enzyme 6)
- NDRG1 (N-myc downstream regulated 1)
- FAM13A (family with sequence similarity 13 member A)
- NAP1L1 (nucleosome assembly protein 1 like 1)
- KDM6A (lysine demethylase 6A)
- HILPDA (hypoxia inducible lipid droplet associated)
- KMT2C (lysine methyltransferase 2C)
- FLNB (filamin B)
- HELZ (helicase with zinc finger)
- RNF145 (ring finger protein 145)
- GARS1 (glycyl-tRNA synthetase 1)
- KTN1 (kinectin 1)
- PABPC1 (poly(A) binding protein cytoplasmic 1)
- PICALM (phosphatidylinositol binding clathrin assembly protein)
- MXI1 (MAX interactor 1, dimerization protein)
- ARRDC3 (arrestin domain containing 3)
- TNFAIP3 (TNF alpha induced protein 3)
- TM4SF1 (transmembrane 4 L six family member 1)
- TAF1D (TATA-box binding protein associated factor, RNA polymerase I subunit D)
- DDX3Y (DEAD-box helicase 3 Y-linked)
- TENT5A (terminal nucleotidyltransferase 5A)
- WDR43 (WD repeat domain 43)
- SRP54 (signal recognition particle 54)
- RIOK3 (RIO kinase 3)
- WDR45B (WD repeat domain 45B)
- NGLY1 (N-glycanase 1)
- RTN4 (reticulon 4)
- RAI1 (retinoic acid induced 1)
- AGFG1 (ArfGAP with FG repeats 1)
- ACBD3 (acyl-CoA binding domain containing 3)
- RICTOR (RPTOR independent companion of MTOR complex 2)
- EEF2 (eukaryotic translation elongation factor 2)
- RABGEF1 (RAB guanine nucleotide exchange factor 1)
- SEC24A (SEC24 homolog A, COPII component)
- P4HB (prolyl 4-hydroxylase subunit beta)
- ZNF292 (zinc finger protein 292)
- RPS12 (ribosomal protein S12)
- RAB6A (RAB6A, member RAS oncogene family)
- MAP3K2 (mitogen-activated protein kinase kinase kinase 2)
- LMAN1 (lectin, mannose binding 1)
- AVL9 (AVL9 cell migration associated)
- CDC73 (cell division cycle 73)
- ANP32B (acidic nuclear phosphoprotein 32 family member B)
- BIRC6 (baculoviral IAP repeat containing 6)
- PPFIBP1 (PPFIB scaffold protein 1)
- EZR (ezrin)
- WSB1 (WD repeat and SOCS box containing 1)
- SCD (stearoyl-CoA desaturase)
- PMAIP1 (phorbol-12-myristate-13-acetate-induced protein 1)
- SUCO (SUN domain containing ossification factor)
- BRWD3 (bromodomain and WD repeat domain containing 3)
- TMF1 (TATA element modulatory factor 1)
- USP37 (ubiquitin specific peptidase 37)
- WAC (WW domain containing adaptor with coiled-coil)
- FTH1 (ferritin heavy chain 1)
- ADAM17 (ADAM metallopeptidase domain 17)
- TGFBR1 (transforming growth factor beta receptor 1)
- TBC1D8 (TBC1 domain family member 8)
- P4HA1 (prolyl 4-hydroxylase subunit alpha 1)
- MSN (moesin)
- RPL12 (ribosomal protein L12)
- BNIP3L (BCL2 interacting protein 3 like)
- TRA2A (transformer 2 alpha homolog)
- CSNK1A1 (casein kinase 1 alpha 1)
- NBAS (NBAS subunit of NRZ tethering complex)

Decreased expression (100):
- PDE4D (phosphodiesterase 4D)
- PSD3 (pleckstrin and Sec7 domain containing 3)
- PDE10A (phosphodiesterase 10A)
- HSP90AA1 (heat shock protein 90 alpha family class A member 1)
- NALF1 (NALCN channel auxiliary factor 1)
- CD55 (CD55 molecule (Cromer blood group))
- COL5A2 (collagen type V alpha 2 chain)
- CDH11 (cadherin 11)
- PLCB1 (phospholipase C beta 1)
- ASPH (aspartate beta-hydroxylase)
- SMYD3 (SET and MYND domain containing 3)
- CDH13 (cadherin 13)
- DPP10 (dipeptidyl peptidase like 10)
- FN1 (fibronectin 1)
- PDE3A (phosphodiesterase 3A)
- SPOCK1 (SPARC (osteonectin), cwcv and kazal like domains proteoglycan 1)
- P3H2 (prolyl 3-hydroxylase 2)
- MAML3 (mastermind like transcriptional coactivator 3)
- PRKN (parkin RBR E3 ubiquitin protein ligase)
- TXNRD1 (thioredoxin reductase 1)
- NRCAM (neuronal cell adhesion molecule)
- DST (dystonin)
- PLEKHA5 (pleckstrin homology domain containing A5)
- EFNA5 (ephrin A5)
- PTPRM (protein tyrosine phosphatase receptor type M)
- SLC7A11 (solute carrier family 7 member 11)
- GDA (guanine deaminase)
- PITPNC1 (phosphatidylinositol transfer protein cytoplasmic 1)
- COL8A1 (collagen type VIII alpha 1 chain)
- IMMP2L (inner mitochondrial membrane peptidase subunit 2)
- PCBP3 (poly(rC) binding protein 3)
- PDLIM5 (PDZ and LIM domain 5)
- LSAMP (limbic system associated membrane protein)
- COL4A5 (collagen type IV alpha 5 chain)
- ANTXR1 (ANTXR cell adhesion molecule 1)
- AGAP1 (ArfGAP with GTPase domain, ankyrin repeat and PH domain 1)
- PM20D1 (peptidase M20 domain containing 1)
- DOCK4 (dedicator of cytokinesis 4)
- CYP1B1 (cytochrome P450 family 1 subfamily B member 1)
- SLC2A13 (solute carrier family 2 member 13)
- SLC39A8 (solute carrier family 39 member 8)
- KIAA0825 (KIAA0825)
- SEMA3A (semaphorin 3A)
- CADM2 (cell adhesion molecule 2)
- SLC7A2 (solute carrier family 7 member 2)
- ADARB2 (adenosine deaminase RNA specific B2 (inactive))
- PALLD (palladin, cytoskeletal associated protein)
- HNRNPA2B1 (heterogeneous nuclear ribonucleoprotein A2/B1)
- CACNA2D3 (calcium voltage-gated channel auxiliary subunit alpha2delta 3)
- GRAMD1B (GRAM domain containing 1B)
- ADAMTS6 (ADAM metallopeptidase with thrombospondin type 1 motif 6)
- ATXN1 (ataxin 1)
- TTC28 (tetratricopeptide repeat domain 28)
- RAD51B (RAD51 paralog B)
- NCKAP5 (NCK associated protein 5)
- DYNC1H1 (dynein cytoplasmic 1 heavy chain 1)
- CTNND2 (catenin delta 2)
- PBX1 (PBX homeobox 1)
- NCOA7 (nuclear receptor coactivator 7)
- AUTS2 (activator of transcription and developmental regulator AUTS2)
- TENM3 (teneurin transmembrane protein 3)
- RTN1 (reticulon 1)
- ANK3 (ankyrin 3)
- SH3KBP1 (SH3 domain containing kinase binding protein 1)
- HSPH1 (heat shock protein family H (Hsp110) member 1)
- CDC42BPA (CDC42 binding protein kinase alpha)
- PDE7B (phosphodiesterase 7B)
- ADGRD1 (adhesion G protein-coupled receptor D1)
- BCAS3 (BCAS3 microtubule associated cell migration factor)
- MAP1B (microtubule associated protein 1B)
- SPTBN1 (spectrin beta, non-erythrocytic 1)
- ALPK2 (alpha kinase 2)
- GLIS3 (GLIS family zinc finger 3)
- EXT1 (exostosin glycosyltransferase 1)
- DNAH14 (dynein axonemal heavy chain 14)
- TUSC3 (tumor suppressor candidate 3)
- AOPEP (aminopeptidase O (putative))
- MDM2 (MDM2 proto-oncogene)
- IGF1R (insulin like growth factor 1 receptor)
- GNGT1 (G protein subunit gamma transducin 1)
- PDE1C (phosphodiesterase 1C)
- EXOC4 (exocyst complex component 4)
- KYNU (kynureninase)
- DOCK5 (dedicator of cytokinesis 5)
- CREB5 (cAMP responsive element binding protein 5)
- SORBS2 (sorbin and SH3 domain containing 2)
- PCDH15 (protocadherin related 15)
- RBMS3 (RNA binding motif single stranded interacting protein 3)
- SLC44A1 (solute carrier family 44 member 1)
- ZSWIM6 (zinc finger SWIM-type containing 6)
- FNDC3B (fibronectin type III domain containing 3B)
- PTGR1 (prostaglandin reductase 1)
- TNPO1 (transportin 1)
- MBD5 (methyl-CpG binding domain protein 5)
- ABCC2 (ATP binding cassette subfamily C member 2)
- TMTC2 (transmembrane O-mannosyltransferase targeting cadherins 2)
- MAP7 (microtubule associated protein 7)
- HSP90AB1 (heat shock protein 90 alpha family class B member 1)
- RANBP17 (RAN binding protein 17)
- RPH3AL (rabphilin 3A like (without C2 domains))
